# BRD-K59560948

Organism: Homo sapiens
Source: Harmonizome dataset LINCS L1000 CMAP Chemical Perturbation Consensus Signatures
Set type: small molecule perturbation
Association: gene-small molecule associations by differential expression of gene following small molecule perturbation
Measurement: gene expression by L1000 assay

Increased expression (211):
MSRA ADAT1 ADGRA3 PSMD7 UBA5 NIF3L1 MRPS18B KRT32 GPHN KIF18B SPIN2A DCHS2 SPDL1 DCLRE1A APOL5 ICE2 KRTAP5-8 PTPRO DHFR SNRPE CNGA1 TRPM6 NEUROD6 ADSS2 RMND1
SLC13A3 CNTN2 LHX2 FRMD8 TMEM147-AS1 C6orf15 ASPM VENTX FANCC OR2C1 TRIM45 OR5I1 CACNG2 DENND2D CBFB CCDC177 PALB2 GBE1 SIGLEC9 PGM5 HAO2 MCHR1 GPATCH4 IFNA14 SRSF7
PPCS SLC5A2 FAM86C1P CYREN ANP32E KIF15 PAX1 OR10J1 NEMF SREK1 SLC5A4 ABCC6 EXOSC2 DIPK2B USP29 JPH2 CLPX A4GNT HTR1A COA7 ELK4 MUS81 SLC12A3 CHRM3 ANKRD34C
ENTR1 PHACTR2 DDX46 ERI2 TACR1 KRT36 MRPS14 SULT1B1 ZNF221 HOXA7 LINC01587 HOXA4 ZNF219 PLEKHA2 RORC SLC27A2 SERPINB10 GJC2 LHX3 P2RY4 SLC22A6 B3GAT1 PRKD3 FPR3 XRCC2
DPYS SNRPD1 ADRA1D TUB RBMX ATP8B4 PGLYRP1 BRME1 RAD54B SLC30A3 NPAP1 GABRA4 SEMA7A BUB1B ZNF215 FXN DELE1 GRM2 PGPEP1 RBFA DHX35 CADM3-AS1 CTPS1 WDHD1 KAT2A
CRYAA LRIG2 GGA2 PRKCE KRT83 TARS2 FANCL PTRH2 LENEP USP10 TRIM14 CYP2C19 HSF4 MRPS27 FAM76A ART4 PMFBP1 CHRM2 CCDC91 PDHX B4GALNT1 SMYD5 MKS1 DYRK4 TNNI3K
BMAL2 ZKSCAN3 ADAM11 ALDH8A1 TCERG1 KCNA1 FGF22 TEX13B MTNR1B CA9 DDX19A RHPN1-AS1 PLEKHJ1 KRT35 MRPL19 ZNF239 PPP1R17 EEF2KMT MRPL9 PPP1R12B CRYBB1 SV2B HHLA1 PRR11 KIF11
GJB4 SRSF3 HNRNPK EDN2 KLHL23 DDX47 ERN1 RYR3 HMGN1 DNAAF2 PCDHB1 CLDN17 UNG GFRA4 MMADHC TMEM143 ABCE1 IFNA7 KIR2DL1 BHMT TKFC RBM3 MTPAP KRTAP2-4 GML
ATRNL1 B3GALT1 EWSR1 TMX1 PIGL MLH1 ART3 CAAP1 SLC16A6 SH3TC2 GPR87

Decreased expression (177):
CBLB, MARK4, RND1, LMCD1, MPZL1, RABAC1, RALA, PLA2G15, RAP1GAP, RAI2, MAD1L1, FDFT1, PCYOX1L, OSR2, ATG2A, NEU1, NR4A1, PITRM1, DCUN1D2, CYB5R1, CRY2, PLEKHF1, UBE2L6, DCN, RAD9A,
TMEM41B, RETREG2, OSBP, P3H1, DYRK2, AAMDC, RUNDC3A, SIDT2, ATG9A, DOK4, MAST3, KLHL26, C2CD2L, FOXO4, FYN, KIF1B, ADAMTS5, TNFSF9, CTNS, MXRA7, TPST1, KLHL24, ELF4, NSG2, ARL4D,
SERPING1, TNFAIP3, MAVS, LIN37, TRPV2, WASL, TLE4, ITPKC, CCNA1, ULK1, OTUD3, NSFL1C, CALCOCO1, BAMBI, CDIPT, OPTN, TIPARP, ANKZF1, IDH1, YOD1, RRAS, CDKN2D, SLC12A8, HIVEP2, SERGEF,
FOXO1, SCGN, FOSL2, HLX, FAM117A, DNAJB1, STXBP1, ASB6, BACH2, ASAP3, PLAGL2, LAMP2, ERG28, WFS1, TRAFD1, EPYC, KIN, BAZ2A, DNPEP, DEFB1, CRISPLD2, MBOAT2, CTSF, PIGA, SPSB1,
PWWP3A, CCN4, ARHGEF18, FKBP1B, LMAN2L, MAFB, SMIM7, LGALS3BP, PTPN1, TM9SF4, SPOCK2, SPON1, SERINC3, DYNC1H1, RNMT, PDGFRB, SNPH, IFI30, HDAC5, NMNAT2, SVEP1, RALGPS1, RAB5B, LGR4, TMBIM1,
FCHO1, ATP6V1B1, HLA-F, SST, TBPL1, NDUFV1, MMP1, PLEKHM1, ZNF506, HLA-B, ATG101, GDI1, CLDN3, CCL11, CHKA, FAM30A, CREB5, GSK3B, MUC13, MAN2B2, VPS16, NID1, CDK5R2, VPS8, MLF1,
ATG2B, RABL3, SLC44A4, RIMS3, CNNM4, BCL10, MICU1, MKRN1, NFAT5, GNA15, NR4A3, WBP1L, APOA1, HBEGF, SLC19A2, DSC2, KLF4, IRF1, RGS9, SMPD1, RRAGC, LRRC8E, SEPTIN6, KIAA0040, AMPD2,
MMP13, MAN1A1
